VCAN
Homo sapiens, Harmonizome dataset LINCS L1000 CMAP CRISPR Knockout Consensus Signatures

versican. This gene is a member of the aggrecan/versican proteoglycan family. The protein encoded is a large chondroitin sulfate proteoglycan and is a major component of the extracellular matrix. This protein is involved in cell adhesion, proliferation, proliferation, migration and angiogenesis and plays a central role in tissue morphogenesis and maintenance. Mutations in this gene are the cause of Wagner syndrome type 1. Multiple transcript variants encoding different isoforms have been found for this gene. [provided by RefSeq, Aug 2009] (NCBI Entrez Gene Database, 1462)

Link: https://ncbi.nlm.nih.gov/gene/1462
Set type: gene perturbation
Association: gene-gene associations by differential expression of gene A following perturbation of gene B
Measurement: gene expression by L1000 assay

Increased expression (249):
NFATC3 IGFBP5 CEACAM6 TCN1 S100P SERPINA1 CHI3L1 SLC5A6 TARP ZDHHC11 GLOD4 DSP TSPAN8 DKK1 F5 RALB ANXA5 APLP2 PTPRN2 HOPX ACSL1 ABHD2 S100A10 ARHGEF12 SPINK1
PTCH1 BEX1 PEG3 GABBR1 RGS4 TIMM22 WLS TM9SF3 NPY MEIS1 PCDH9 IPO13 DDAH1 CYP1B1 SCD ZDHHC6 TLR4 NELL1 ESRP2 PERP ACSL5 RAB25 ACADVL RPRD2 ENC1
FXYD3 XIC PAPSS1 DPYSL2 RPL10 TESC EPCAM ABCC5 CPD CEMIP CEL STEAP1 LGR5 PDGFRA SLCO1B3 REXO2 PILRB ITGAM CST1 NPM3 GOLM1 EIF1AX TFF1 CLC CEP55
ALB VCAN ATXN1 COL5A2 RAMP1 S100A11 CHP1 HACD2 NBEAL2 PPM1H PAGE4 IGFBP2 KLK2 AMACR GLO1 PCP4 SORD TCAF1 TACSTD2 ATP8A1 ESRP1 IRS1 COLEC12 KLK6 GALNT11
SCPEP1 MXRA5 CFI XPOT COL5A1 TRIB2 PLOD2 ABCA2 GOLGA8A FAM111A LEF1 GSE1 MLPH CAPN2 NSUN5P1 SCD5 ZBTB18 MAMLD1 GREB1 NEAT1 ANXA1 MAP3K5 SPON2 FOLH1B MTARC1
SHTN1 ADO TFF3 SEMA4D STX3 ARPC3 PDIA3 CCR1 LAMP5 ZWINT KLK3 KRT8 CTBP2 CSRP3 SLC6A1 ACTA2 LYN FMOD INHBB MAP7 P4HB PLS3 PKIA SH3YL1 BCAS1
SGSM2 SMC1A IL17RB TPSAB1 TMPRSS2 SFRP4 RNASE2 GALNT10 ALAD FPR1 PSIP1 ALDH3A2 THOC7 FBP1 DPYSL3 RAD21 ABAT SPRY2 STX1A ALDH5A1 CALD1 PGM1 RHOBTB3 ANXA3 CHN2
CTSE MAST3 CCNA2 CELSR2 NPC2 GASK1B FAAH ACTR2 RAB23 RDH11 LPCAT1 FAM3C GDF15 DCN TXN ENOPH1 AHNAK CPVL FCER1A AZGP1 MTA1 SH3BP4 NUP210 ARHGAP33 ACAD8
AMT API5 STK26 HOOK2 TST BMP7 GLUL BAMBI YWHAE ZSWIM8 PHLDA2 MYL12B LGALS4 TDO2 OPHN1 MANSC1 SLC2A10 TUBB2A NKX2-2 BGN NCAPD3 PPT1 GNAS CDC42BPA SMARCA2
ITGB7 SIM2 CRYZ GAA CSAD KCNN2 CBX1 GLB1L2 THBS1 TMC5 PAQR6 E2F2 TSPO ALOX5 ACAA2 SLC2A3 GSTA4 MAF SUGP2 PTMS ZNF692 KRT7 CLK2 CLEC11A

Decreased expression (250):
FABP4, RPS4Y1, GAL, IFITM1, GAPDH, CLU, CD40, CA2, ADAMTS1, TFPI, PXDN, TNFAIP3, ISG20, CHEK2, CYP4B1, CAV1, SLC6A8, AQP1, DNMT3A, AXL, MCAM, DNAJA3, HBB, LCP1, PUF60,
PIP, ADIRF, C3, ZNF91, GALNT14, ADH1B, MX1, GPM6B, PTK2, SLPI, CXCL5, BST2, SERPINB9, DCLK1, ACKR1, SCGB1A1, TENT5A, NRIP3, CFH, TMEM243, COL4A6, UGT2B17, MT1X, FGFR1, FABP6,
PTHLH, VWF, SLC22A4, CLDN5, IFI44L, PSMB8, CA12, BTG3, AIM2, POLG2, CAVIN3, SLC26A3, GNG11, GPX3, EIF1AY, CXCL6, OLFML2A, BIRC3, ACKR3, TRAF3IP2, SIK1, KRT14, HEY1, HERC5, DHRS3,
MT1E, TPM2, FAM114A1, TNIP1, SLC6A15, SELE, TMT1A, IFIT1, MS4A1, MT1G, RAB11FIP1, HOXD1, STK17A, JCHAIN, MDK, MT1M, DENND1A, IFIT3, GINS4, SHB, FEZ1, TRIM22, HSPA1A, KLHL21, FXYD5,
NMU, MT1F, NID1, CDCP1, KRT13, CDH13, MT1HL1, CARMIL1, RGS5, ACTG2, GSDME, GRK5, COQ10B, AKR1C2, MAGEA4, ANO10, EFNA1, FADD, OLFM1, NETO2, PDE2A, MEOX2, PARP12, LAMA4, RSL1D1,
TFPI2, RSAD2, SP110, NR4A2, CAV2, ELK3, FN1, RFTN1, TRIM38, BMP2, IFI27, EIF5A, ATF3, MTAP, AHSP, C8orf33, CFD, FTO, SUB1, ISG15, NFKB1, AKAP12, CXCL1, PDLIM4, SST,
TGFBI, DSE, FBN2, SLC43A3, DLD, ARHGAP17, NNMT, IL6, ZG16, SOD2, MLF1, GAS6, FOSB, TAP1, ALAS2, FBXO11, IL15, IFI6, THBD, MUC2, TCF4, CNOT4, FGF2, CLEC3B, HCP5,
LAMP3, RHOH, AKR1C1, GPC3, KRT17, SPHK1, TMEM140, FAM13A, TRIM14, NLRP2, PROCR, CASP2, KLF7, SGCE, FZD10, TAC1, CYC1, IFI44, RUNX3, CYBRD1, DEPP1, EIF4EBP1, TNFSF10, IRF7, SOWAHC,
IL1A, ZNF423, HCRT, TFB1M, ERAP1, STAT1, NVL, LTB, ARMCX3, MMP10, IFITM3, TCP11L1, ARMCX2, NEFM, CX3CL1, VCAM1, ITPRID2, CD53, EDN3, RET, RPA3, NES, ZNF273, DNM1L, STUB1,
VEGFC, KLF5, CACNA2D2, MGLL, RBKS, CHRDL1, CARD10, MRTO4, HSPA2, YPEL5, CTTN, NFIB, CXCR4, SYNM, ITIH5, BBOF1, MAGED2, ARMCX1, EOGT, MOCOS, ASS1, PRDX2, ID3, IER3, TRH
